# AE-73-KX58_0.1uM

Organism: Homo sapiens
Source: Harmonizome dataset NIBR DRUG-seq U2OS MoA Box Gene Expression Profiles
Set type: drug perturbation
Association: gene-drug perturbation associations by differential expression of gene following drug perturbation
Measurement: gene expression by RNA-seq

Dose=0.1uM, Lubiprostone, ClC-2 Channel Activators targeting CLCN2 (Novartis, 157920)

Increased expression (144):
- RPS14 (ribosomal protein S14)
- ELOB (elongin B)
- NDUFB7 (NADH:ubiquinone oxidoreductase subunit B7)
- RPS15 (ribosomal protein S15)
- COX8A (cytochrome c oxidase subunit 8A)
- LAMTOR4 (late endosomal/lysosomal adaptor, MAPK and MTOR activator 4)
- TIMP1 (TIMP metallopeptidase inhibitor 1)
- LGALS1 (galectin 1)
- C19orf33 (chromosome 19 open reading frame 33)
- PSMC3 (proteasome 26S subunit, ATPase 3)
- PSMB6 (proteasome 20S subunit beta 6)
- RPL37A (ribosomal protein L37a)
- ZNF593 (zinc finger protein 593)
- S100A6 (S100 calcium binding protein A6)
- RPS5 (ribosomal protein S5)
- RPL18 (ribosomal protein L18)
- BLVRB (biliverdin reductase B)
- HSPB1 (heat shock protein family B (small) member 1)
- COX5B (cytochrome c oxidase subunit 5B)
- S100A9 (S100 calcium binding protein A9)
- MTLN (mitoregulin)
- RPS3 (ribosomal protein S3)
- AURKAIP1 (aurora kinase A interacting protein 1)
- ATOX1 (antioxidant 1 copper chaperone)
- UQCR11 (ubiquinol-cytochrome c reductase, complex III subunit XI)
- RPL8 (ribosomal protein L8)
- HSD17B10 (hydroxysteroid 17-beta dehydrogenase 10)
- RPLP1 (ribosomal protein lateral stalk subunit P1)
- NDUFAF8 (NADH:ubiquinone oxidoreductase complex assembly factor 8)
- COX6B1 (cytochrome c oxidase subunit 6B1)
- UBB (ubiquitin B)
- MRPL14 (mitochondrial ribosomal protein L14)
- MICOS13 (mitochondrial contact site and cristae organizing system subunit 13)
- LSM7 (LSM7 homolog, U6 small nuclear RNA and mRNA degradation associated)
- FIS1 (fission, mitochondrial 1)
- MZT2B (mitotic spindle organizing protein 2B)
- CISD3 (CDGSH iron sulfur domain 3)
- GAPDH (glyceraldehyde-3-phosphate dehydrogenase)
- NDUFB10 (NADH:ubiquinone oxidoreductase subunit B10)
- RPLP2 (ribosomal protein lateral stalk subunit P2)
- SNRPB (small nuclear ribonucleoprotein polypeptides B and B1)
- RPL28 (ribosomal protein L28)
- SNX8 (sorting nexin 8)
- EIF6 (eukaryotic translation initiation factor 6)
- POLR2L (RNA polymerase II, I and III subunit L)
- NDUFB9 (NADH:ubiquinone oxidoreductase subunit B9)
- BLOC1S1 (biogenesis of lysosomal organelles complex 1 subunit 1)
- UBC (ubiquitin C)
- C12orf57 (chromosome 12 open reading frame 57)
- ROMO1 (reactive oxygen species modulator 1)
- PHGDH (phosphoglycerate dehydrogenase)
- UQCC3 (ubiquinol-cytochrome c reductase complex assembly factor 3)
- CCNI (cyclin I)
- TIMM17B (translocase of inner mitochondrial membrane 17B)
- TBCB (tubulin folding cofactor B)
- TMEM258 (transmembrane protein 258)
- VPS28 (VPS28 subunit of ESCRT-I)
- RPS9 (ribosomal protein S9)
- RPL35A (ribosomal protein L35a)
- NDUFA11 (NADH:ubiquinone oxidoreductase subunit A11)
- FKBP2 (FKBP prolyl isomerase 2)
- GADD45GIP1 (GADD45G interacting protein 1)
- RPS26 (ribosomal protein S26)
- FES (FES proto-oncogene, tyrosine kinase)
- KRT17 (keratin 17)
- RPL36 (ribosomal protein L36)
- CENPX (centromere protein X)
- UBA52 (ubiquitin A-52 residue ribosomal protein fusion product 1)
- YIF1A (Yip1 interacting factor homolog A, membrane trafficking protein)
- PAXX (PAXX non-homologous end joining factor)
- PHPT1 (phosphohistidine phosphatase 1)
- NAA38 (N-alpha-acetyltransferase 38, NatC auxiliary subunit)
- GSTP1 (glutathione S-transferase pi 1)
- TUBA3C (tubulin alpha 3c)
- MZT2A (mitotic spindle organizing protein 2A)
- RPS19 (ribosomal protein S19)
- SSNA1 (SS nuclear autoantigen 1)
- DTYMK (deoxythymidylate kinase)
- S100A2 (S100 calcium binding protein A2)
- FAU (FAU ubiquitin like and ribosomal protein S30 fusion)
- RPL35 (ribosomal protein L35)
- KISS1 (KiSS-1 metastasis suppressor)
- POLR2J (RNA polymerase II subunit J)
- DGCR6L (DiGeorge syndrome critical region gene 6 like)
- RUVBL2 (RuvB like AAA ATPase 2)
- MRPL52 (mitochondrial ribosomal protein L52)
- POLR2E (RNA polymerase II, I and III subunit E)
- PSMC5 (proteasome 26S subunit, ATPase 5)
- RPS10 (ribosomal protein S10)
- RABAC1 (Rab acceptor 1)
- TPM2 (tropomyosin 2)
- LAGE3 (L antigen family member 3)
- NTHL1 (nth like DNA glycosylase 1)
- OST4 (oligosaccharyltransferase complex subunit 4, non-catalytic)
- EIF3G (eukaryotic translation initiation factor 3 subunit G)
- ARL2 (ARF like GTPase 2)
- ZNHIT1 (zinc finger HIT-type containing 1)
- METRN (meteorin, glial cell differentiation regulator)
- NDUFS7 (NADH:ubiquinone oxidoreductase core subunit S7)
- ECI1 (enoyl-CoA delta isomerase 1)
- CENPM (centromere protein M)
- NDUFA2 (NADH:ubiquinone oxidoreductase subunit A2)
- TAGLN (transgelin)
- RBM42 (RNA binding motif protein 42)
- RPP21 (ribonuclease P subunit p21)
- POLR2F (RNA polymerase II, I and III subunit F)
- DNLZ (DNL-type zinc finger)
- UQCC2 (ubiquinol-cytochrome c reductase complex assembly factor 2)
- NDUFA3 (NADH:ubiquinone oxidoreductase subunit A3)
- MIEN1 (migration and invasion enhancer 1)
- POP7 (POP7 ribonuclease P/MRP subunit)
- OXLD1 (oxidoreductase like domain containing 1)
- TRAP1 (TNF receptor associated protein 1)
- NDUFA7 (NADH:ubiquinone oxidoreductase subunit A7)
- DDTL (D-dopachrome tautomerase like)
- RPS27 (ribosomal protein S27)
- GUK1 (guanylate kinase 1)
- LMNA (lamin A/C)
- ANAPC11 (anaphase promoting complex subunit 11)
- COX7A2 (cytochrome c oxidase subunit 7A2)
- TFDP1 (transcription factor Dp-1)
- SCAND1 (SCAN domain containing 1)
- TIMM10 (translocase of inner mitochondrial membrane 10)
- NDUFS8 (NADH:ubiquinone oxidoreductase core subunit S8)
- ZNRD2 (zinc ribbon domain containing 2)
- CST3 (cystatin C)
- NHP2 (NHP2 ribonucleoprotein)
- TUSC2 (tumor suppressor 2, mitochondrial calcium regulator)
- UPP1 (uridine phosphorylase 1)
- NDUFA13 (NADH:ubiquinone oxidoreductase subunit A13)
- S100A13 (S100 calcium binding protein A13)
- BUD31 (BUD31 spliceosome associated protein)
- A1BG (alpha-1-B glycoprotein)
- MRPL12 (mitochondrial ribosomal protein L12)
- RNF181 (ring finger protein 181)
- CCDC142 (coiled-coil domain containing 142)
- HSPBP1 (HSPA (Hsp70) binding protein 1)
- SNF8 (SNF8 subunit of ESCRT-II)
- ALKBH7 (alkB homolog 7, RNA demethylase)
- TMEM160 (transmembrane protein 160)
- UBE2M (ubiquitin conjugating enzyme E2 M)
- TSPO (translocator protein)
- METTL26 (methyltransferase like 26)
- GPX4 (glutathione peroxidase 4)

Decreased expression (5):
- GPATCH11 (G-patch domain containing 11)
- DNM1L (dynamin 1L)
- RTRAF (RNA transcription, translation and transport factor)
- BAG3 (BAG cochaperone 3)
- NPIPB5 (nuclear pore complex interacting protein family member B5)

Link: https://pubchem.ncbi.nlm.nih.gov/compound/157920
